Gene list: LJP005 HT29 24H-SB590885-0.12
Species: Homo sapiens
Database: Enrichr library LINCS L1000 Chem Pert
Set type: genes differentially expressed after treatment with a drug or compound
Resource: https://clue.io/

Up-regulated or higher (107):
- EFNA1 (ephrin A1)
- WFDC2 (WAP four-disulfide core domain 2)
- GOLGA8B (golgin A8 family member B)
- LAMP2 (lysosome associated membrane protein 2)
- TSC22D3 (TSC22 domain family member 3)
- CFI (complement factor I)
- TSPAN3 (tetraspanin 3)
- C3 (complement C3)
- N4BP2L1 (NEDD4 binding protein 2 like 1)
- NUPR1 (nuclear protein 1, transcriptional regulator)
- MMP7 (matrix metallopeptidase 7)
- CD59 (CD59 molecule (CD59 blood group))
- RNF128 (ring finger protein 128)
- NMRK1 (nicotinamide riboside kinase 1)
- BNIP3L (BCL2 interacting protein 3 like)
- RARRES2 (retinoic acid receptor responder 2)
- MINDY1 (MINDY lysine 48 deubiquitinase 1)
- ALDH2 (aldehyde dehydrogenase 2 family member)
- ARL6IP5 (ARF like GTPase 6 interacting protein 5)
- QPRT (quinolinate phosphoribosyltransferase)
- CDKN2C (cyclin dependent kinase inhibitor 2C)
- BDH2 (3-hydroxybutyrate dehydrogenase 2)
- SOX4 (SRY-box transcription factor 4)
- PDZK1IP1 (PDZK1 interacting protein 1)
- ANXA4 (annexin A4)
- SSR4 (signal sequence receptor subunit 4)
- KRT23 (keratin 23)
- SLC2A10 (solute carrier family 2 member 10)
- GSTT1 (glutathione S-transferase theta 1)
- CLDN10 (claudin 10)
- SLPI (secretory leukocyte peptidase inhibitor)
- VTCN1 (V-set domain containing T cell activation inhibitor 1)
- REEP1 (receptor accessory protein 1)
- GRAMD2B (GRAM domain containing 2B)
- YPEL5 (yippee like 5)
- IL17RB (interleukin 17 receptor B)
- PLCB4 (phospholipase C beta 4)
- C1RL (complement C1r subcomponent like)
- VNN1 (vanin 1)
- PNMA2 (PNMA family member 2)
- PPIC (peptidylprolyl isomerase C)
- FOLR1 (folate receptor alpha)
- AZGP1 (alpha-2-glycoprotein 1, zinc-binding)
- BTN3A2 (butyrophilin subfamily 3 member A2)
- CCNG1 (cyclin G1)
- ANKRD36B (ankyrin repeat domain 36B)
- SEPHS2 (selenophosphate synthetase 2)
- ORAI3 (ORAI calcium release-activated calcium modulator 3)
- CCNG2 (cyclin G2)
- KDM3A (lysine demethylase 3A)
- IGBP1 (immunoglobulin binding protein 1)
- CHGB (chromogranin B)
- PROS1 (protein S)
- SNAP25 (synaptosome associated protein 25)
- SERPINA1 (serpin family A member 1)
- CITED2 (Cbp/p300 interacting transactivator with ED-rich tail 2)
- TBC1D9 (TBC1 domain family member 9)
- MAGEA4 (MAGE family member A4)
- TMEM176B (transmembrane protein 176B)
- MAGEA3 (MAGE family member A3)
- ASAH1 (N-acylsphingosine amidohydrolase 1)
- BEX1 (brain expressed X-linked 1)
- LCN2 (lipocalin 2)
- N4BP2L2 (NEDD4 binding protein 2 like 2)
- PAPSS2 (3'-phosphoadenosine 5'-phosphosulfate synthase 2)
- H2AC6 (H2A clustered histone 6)
- SLC34A2 (solute carrier family 34 member 2)
- DEFB1 (defensin beta 1)
- GLS (glutaminase)
- RSRP1 (arginine and serine rich protein 1)
- H1-0 (H1.0 linker histone)
- OLFM1 (olfactomedin 1)
- TNFSF10 (TNF superfamily member 10)
- ABLIM1 (actin binding LIM protein 1)
- ARMCX1 (armadillo repeat containing X-linked 1)
- DDX17 (DEAD-box helicase 17)
- MVP (major vault protein)
- PPL (periplakin)
- NPEPPS (aminopeptidase puromycin sensitive)
- ARHGAP29 (Rho GTPase activating protein 29)
- RAI2 (retinoic acid induced 2)
- CD44 (CD44 molecule (IN blood group))
- FSTL1 (follistatin like 1)
- SLC35E2B (solute carrier family 35 member E2B)
- WIPI1 (WD repeat domain, phosphoinositide interacting 1)
- NIPSNAP1 (nipsnap homolog 1)
- CP (ceruloplasmin)
- SESN1 (sestrin 1)
- ALDH1A1 (aldehyde dehydrogenase 1 family member A1)
- PTPRF (protein tyrosine phosphatase receptor type F)
- KLK10 (kallikrein related peptidase 10)
- PDZK1 (PDZ domain containing 1)
- MOAP1 (modulator of apoptosis 1)
- CFB (complement factor B)
- PTCH1 (patched 1)
- VDAC1 (voltage dependent anion channel 1)
- PPFIBP2 (PPFIB scaffold protein 2)
- AMIGO2 (adhesion molecule with Ig like domain 2)
- FOXO4 (forkhead box O4)
- WDR45 (WD repeat domain 45)
- BEX4 (brain expressed X-linked 4)
- IDS (iduronate 2-sulfatase)
- DECR1 (2,4-dienoyl-CoA reductase 1)
- PSMB8 (proteasome 20S subunit beta 8)
- CD24 (CD24 molecule)
- KRT7 (keratin 7)
- MATN2 (matrilin 2)

Down-regulated or lower (51):
- AREG (amphiregulin)
- S100P (S100 calcium binding protein P)
- PHLDA2 (pleckstrin homology like domain family A member 2)
- CENPN (centromere protein N)
- CENPU (centromere protein U)
- HPRT1 (hypoxanthine phosphoribosyltransferase 1)
- AURKA (aurora kinase A)
- TMEM158 (transmembrane protein 158)
- PLK1 (polo like kinase 1)
- MCM6 (minichromosome maintenance complex component 6)
- CDKN2A (cyclin dependent kinase inhibitor 2A)
- SRGN (serglycin)
- PTGS2 (prostaglandin-endoperoxide synthase 2)
- PNO1 (partner of NOB1 homolog)
- MCM7 (minichromosome maintenance complex component 7)
- NEK2 (NIMA related kinase 2)
- CXCL8 (C-X-C motif chemokine ligand 8)
- MCM4 (minichromosome maintenance complex component 4)
- FSCN1 (fascin actin-bundling protein 1)
- SLC7A11 (solute carrier family 7 member 11)
- HAT1 (histone acetyltransferase 1)
- GAL (galanin and GMAP prepropeptide)
- MMP9 (matrix metallopeptidase 9)
- UCHL1 (ubiquitin C-terminal hydrolase L1)
- EREG (epiregulin)
- PLAUR (plasminogen activator, urokinase receptor)
- FOSL1 (FOS like 1, AP-1 transcription factor subunit)
- GINS2 (GINS complex subunit 2)
- CDC25A (cell division cycle 25A)
- CHEK1 (checkpoint kinase 1)
- CDKN3 (cyclin dependent kinase inhibitor 3)
- DLGAP5 (DLG associated protein 5)
- PBK (PDZ binding kinase)
- PUM3 (pumilio RNA binding family member 3)
- HSPA14 (heat shock protein family A (Hsp70) member 14)
- ITGB1BP1 (integrin subunit beta 1 binding protein 1)
- PPAT (phosphoribosyl pyrophosphate amidotransferase)
- IER3 (immediate early response 3)
- MCM2 (minichromosome maintenance complex component 2)
- COTL1 (coactosin like F-actin binding protein 1)
- ADORA2B (adenosine A2b receptor)
- CRABP1 (cellular retinoic acid binding protein 1)
- GPR37 (G protein-coupled receptor 37)
- CDC20 (cell division cycle 20)
- UCK2 (uridine-cytidine kinase 2)
- TIPIN (TIMELESS interacting protein)
- ODC1 (ornithine decarboxylase 1)
- UBE2S (ubiquitin conjugating enzyme E2 S)
- CCNB2 (cyclin B2)
- SKP2 (S-phase kinase associated protein 2)
- NQO1 (NAD(P)H quinone dehydrogenase 1)
